Gene list: GSE112213 Wildtype-LdlrKO Mm Macrophage
Species: Homo sapiens
Database: Enrichr library Diabetes Perturbations GEO 2022
Study: GSE112213
Set type: genes differentially expressed in disease samples or models against controls
Resource: https://appyters.maayanlab.cloud/#/Gene_Expression_T2D_Signatures

Down-regulated or lower (161):
ATG9B, FCRL6, HS3ST3B1, RTN4RL2, PCP2, ACOT6, NWD2, OTP, TNFSF18, CCDC148, CXCL9, RXFP1, FETUB, CATSPER4, PCSK5, EEPD1, RGS20, CEACAM20, TAGLN3, CD248, PRSS55, BTNL9, ANK3, ACKR5, ENKUR,
CCM2L, IFNB1, HSPB8, PPEF2, TRIML2, DNAJB7, PRELP, RGS4, IGFBP6, FBXO24, SMC1B, AGRP, B3GALT1, REC8, CFHR1, DCN, ATP1B2, SREBF1, SLC16A2, ACACA, GPRIN1, ROBO2, FAM131B, SCHIP1, ABCG1,
INSIG1, DMBX1, FASN, TSNAXIP1, NOVA2, AOC3, WT1, EBF3, SHISA8, GPC5, PARM1, GDF1, LPCAT3, SNCG, DMRTA1, GAP43, NKAIN3, CALB1, CTSW, DMTN, PPP4R4, CDH19, KLHL33, PCDHGA11, WDR38,
CSN3, PABPN1L, FADS2, PDE6A, PLPP3, CD79A, GRIP1, ALPL, PCDHB16, FAM170B, TMEM253, SCG3, DAPK2, CLIP3, FAM184A, MSH5, REEP1, UBE2QL1, ADCY1, KCTD4, GRIK2, CFAP126, GNGT2, MPL, GABRE,
APOC2, GRAMD1B, MAPK8IP2, NOL3, VIPR1, ABCA1, MUC2, RHAG, EXPH5, SMIM10L2A, KRT222, AANAT, MUSK, TMEM38B, EXOC3L2, NBEA, TENM3, PDZD7, APOC1, BTBD18, CXCL11, TBATA, PEG3, XKR4, CHST8,
FNDC8, ERICH6, IDI2, DNAH1, NEBL, PPL, TMEM52B, GATA4, KLHL32, FDPS, LRRD1, RTBDN, NPFFR1, MYLIP, TGIF2, LEFTY1, TPPP, GNAT3, MYBPHL, KCNRG, SLC13A5, ARHGAP20, PXMP2, CGN, FGFR2,
IFITM5, LIPN, GP6, ACSL4, ACSL3, WDR49, RTKN2, NOS3, HOMER2, TLCD1, HSPA1L
